Gene list: Fluoxetine-52 mg/kg in CMC-Rat-Liver-3d
Species: Rattus norvegicus
Database: Enrichr library DrugMatrix
Set type: genes differentially expressed in rat or human cells and tissues after a compound
Resource: https://ntp.niehs.nih.gov/drugmatrix/

Up-regulated or higher (317):
Serp1, Mecr, Arap1, Gchfr, Timm13, Cdc50a, Lamp1, Slc38a3, Gpat4, Trim28, Rps3a, Pccb, Tmem50a, Mterf4, Rps8, Cpt1a, Plbd2, Pemt, Sat2, Apoa2, Ctsf, Hsd17b2, Pfdn1, Agt, Rps17,
Alb, Hsd3b7, Serpina10, Fads1, Gnmt, Tcp1, Rbp1, Mrps23, Tmed7, Ephx1, Msrb1, Serpina3c, Cnppd1, Ndufs7, Echdc2, Cyb5a, Abhd14b, Snrnp25, Sar1b, Retsat, Gjb1, Sdf2l1, Cyp2a2, Cyp3a23-3a1, Cuta,
Kdelr1, Selenof, Wdr83os, Abcb6, LOC679725, Tnf, Gadd45gip1, Olr1, Dcxr, Alad, Polr2i, Rps15, Alkbh3, Cmbl, Ftcd, Nudt16l1, Gstp1, Rpl10, Sdf4, Dpagt1, Stt3b, Crym, Yipf1, Eif3g, Rpl23,
Dhrs1, Ip6k1, Dnpep, Mpp1, Decr1, Man2c1, Srrm2, Etfb, Trir, Ace, Exosc5, Jade1, Ppp4r3a, Atp6v0b, Ncoa1, Sparcl1, Cpn1, C18h18orf32, Thap3, Atp5mf, Cdo1, Txndc15, Stx5, Ttc1, Tmem176a,
Rnf10, Ndufa3, Urah, Gmppa, Pitpnb, Fkbp11, Grpel1, Bckdhb, Abcc6, Depp1, Laptm4b, Serping1, Tmem97, Gsta2, Rps10, Mrpl9, Cxxc5, Cdh1, Mrpl17, Fcgrt, Fabp7, Babam2, Plpp3, Tacr1, Pttg1ip,
Tmed10, UGT1A6, Eef2, Cyp2c6, Slc22a7, Diaph1, Pbld1, Uxt, Rpl12, Acadvl, Tmem256, Asgr1, Cyp1a2, Serpina11, Tsen34, Lypla2, Naxe, Haao, Rps6, Cops4, Emc3, Pgcka1, Enpp2, Clu, Lamtor2,
Cd74, Slco2b1, Itih3, Wbp2, Psmc2, Naxd, Atp5f1d, C13h1orf115, Pigr, Tmem223, Bola1, Mrps33, C9, Mmd2, Nedd8, Nipsnap1, Mpst, Fgf9, Ivd, Tmem134, Ap2m1, Pkdcc, Ndufb11, Tpsb2, CES5,
Ypel3, Stmp1, Gstt3, Psmd9, Glyatl2, Rpl29, Slc6a13, Ntmt1, Tmem14c, Rcl1, Fahd2a, Acads, St3gal6, Cyp2e1, Ing4, Rab17, Exosc4, Phb2, Psme1, Cox14, Map2k5, Pop5, Slc46a1, Acsl4, Mocs1,
Fmc1, Lrp1, Tgm2, Lamtor1, Rps20, Ctsl, Gucy1b2, Tmt1a, Arpin, S100a16, Mrpl14, HSD3B, Plekhb1, Serpina3m, Apcs, Rbbp7, Usp3, Urod, Isca2, Rab11a, F10, Furin, Mat1a, Rps11, Fmo1,
Tmem53, Sptlc1, Cldn3, Ubl3, Abtb1, C5h1orf50, Pgls, Cyp2c22, Use1, Anapc11, Slc22a1, Dnajb9, Sod1, Abcb11, Pold4, Hexa, Olig1, Cyp4f6, Cenpi, Macrod1, Upb1, Clk4, Mpnd, Acox2, Psmb7,
Mbl1, Amacr, Net1, Dynll2, Fbxw5, Nme3, Psma6, Son, Serpina3n, Ahcy, Sdc2, Ces1e, Psmd2, Klf9, H1f0, Slc10a1, Tmed9, Ndufb8, RGD1564906, Fth1, Ddc, Tarbp2, Ssna1, Ei24, Ethe1,
Rpl32, Rnd2, Ctdsp1, Itih4, Emc10, Stard10, Rack1, Cyp2f4, Puf60, Spp2, Prelid1, Rfc1, Psmd3, Mrpl16, Adtrp, Erlin1, Osgin1, Mst1, Irf2bpl, Mrps7, Apoa5, Adprs, Grhpr, F5, Col18a1,
Popdc2, Slc22a18, Nop53, Tyrobp, Oxa1l, Src, Wfdc2, Fmo5, Xylb, Inmt, Rps19, C5h1orf210, Mrpl28, Glul, Mtarc2, Eif5, Bri3

Down-regulated or lower (283):
Aadac, Aadat, Acaa1b, Acaa2, Acadl, Acadm, Acat1, Acly, Acox1, Acsl1, Acss2, Adh1c, Adhfe1, Adipor2, Adss2, Aifm1, Akr1a1, Akr1c14, Akr1d1, Aldh3a2, Amfr, Ang, Apoa1, Apoc1, Apoe,
Arf4, Arg1, Tat, Atp5f1a, Atp5f1c, Atp5mc1, Atp5mc3, Atp6ap2, Atp6v1a, Avpr1a, Azgp1, Baat, Banf1, Bkgd, Bsg, C1qb, C1qbp, C3, C4bpa, C4bpb, Ca3, Calm2, Cavin3, Ccdc47, Ccl6,
Cd302, Cdv3l1, Cept1, Cfi, Chordc1, Chpt1, Cideb, Clpx, Clta, Col4a1, Comt, Copb2, Cox5a, Cox7b, Cp, Cpb2, Csad, Csrp1, Ctsc, Ctsh, Cycs, Cyp2c11, Cyp3a18, Cyp51, Cyp7a1,
Ddx1, Dgat2, Dhtkd1, Dio1, Dmgdh, Dnaja2, Dpyd, Dpys, Dstn, Dynlt3, Ece1, Eci3, Ehhadh, Enpep, Ephx2, Fabp1, Fads2, Fasn, Fbp1, Fbxo9, Fetub, Fgb, G0s2, G6pc1, Gamt,
Gbe1, Gc, Gcgr, Gck, Gckr, Gclc, Gda, Gdi2, Gk, Glod5, Gnpnat1, Gstm1, Gsta3, Hacl1, Hadhb, Hao2, Hibadh, Hmga2, Hmgb1, Hmgn1, Hprt1, Hrg, Hsd17b10, Hsd17b12, Hspa5, Hspa8,
Hspe1, Ibsp, Id2, Igfbp3, Inhbe, Inpp5d, Insig2, Irf9, Jtb, Kdelr2, Khk, Pnp, Kmo, Kynu, Lamp2, Lcat, Ldha, Ldhal1, Lgals8, Lipc, LOC120102456, LOC498277, LOC685548, Lrpap1, Lypla1,
Mal2, Man1a1, Maob, Marchf6, Me1, Mgat3, Mgmt, Mgst1, Mif, Mpc1, Mrfap1, Mrpl15, Mrps30, Msmo1, Mtch2, Mvd, Napa, Ndufv2, Ninj1, Nit2, Nlrp6, Nme1, Nnt, Npm1, Nrep,
Nsdhl, Nudt4, Otc, Pabir1, Pah, Pcbp1, Pck1, Pecr, Perp, Pfkfb1, Pgam1, Pgk1, Pgrmc1, Pgrmc2, Phlda3, Pklr, Plaa, Plg, Pls3, Pmvk, Pnrc1, Pon1, Pon2, Ppa1, Ppp1r3c,
Prdx1, Prkd3, Prph, Psma1, Psma4, Psmb4, Psme2, Pts, Pxmp2, Raly, Ran, Rbm39, Rdh11, Rdh7, RGD1309362, RGD1565157, Rida, Rnase4, Rpl39, Rpl6, RT1-Da, Sc5d, Sccpdh, Scp2, Sdcbp,
Sdhb, Sdhd, Secisbp2l, Selenop, Serpind1, Shmt2, Sigmar1, Slc16a1, Slc25a25, Slc25a3, Slc25a30, Slc27a2, Slc2a2, Slc34a2, Smim14, Smim7, Sod2, Sparc, Sptbn1, Sqor, Srsf11, Stac3, Stmn1, Sub1, Suclg1,
Sult1a1, Sult1e1, Sult2a1, Tagln2, Tbca, Tceal8, Tfrc, Timm8a1, Tmbim6, Tmed2, Tmem205, Tpt1, Tram1, Trim5, Tsc22d1, Tsku, Tspan31, Ttn, Tubb4b, Txn1, Ubqln1, Ugp2, Ugt2b15, Uqcrc2, Uqcrh,
Uso1, Vdac3, Vkorc1, Ybx1, Zc3h15-ps3, Zfhx4, Zfp36l1
